Gene list: CRCGN016_MCF10A.WT.HP_24H:I06
Species: Homo sapiens
Database: Harmonizome dataset Carcinogenome Chemical Perturbation Carcinogenicity Signatures
Description: c.i. acid orange 10 11.27 um perturbation at 24 h in MCF10A.WT.HP (Carcinogenome)
Set type: small molecule perturbation
Association: gene-small molecule perturbation associations by differential expression of gene following small molecule perturbation
Measurement: gene expression by L1000 assay

Increased expression (7):
- ABHD6 (abhydrolase domain containing 6, acylglycerol lipase)
- FZD7 (frizzled class receptor 7)
- PCM1 (pericentriolar material 1)
- PSMD10 (proteasome 26S subunit, non-ATPase 10)
- TLCD3A (TLC domain containing 3A)
- DNASE1L3 (deoxyribonuclease 1L3)
- DDX10 (DEAD-box helicase 10)

Decreased expression (11):
- TES (testin LIM domain protein)
- KIF14 (kinesin family member 14)
- BASP1 (brain abundant membrane attached signal protein 1)
- CAB39 (calcium binding protein 39)
- PPP2R5E (protein phosphatase 2 regulatory subunit B'epsilon)
- HTRA1 (HtrA serine peptidase 1)
- CLPX (caseinolytic mitochondrial matrix peptidase chaperone subunit X)
- MTERF3 (mitochondrial transcription termination factor 3)
- BPHL (biphenyl hydrolase like)
- ASPM (assembly factor for spindle microtubules)
- SPEG (striated muscle enriched protein kinase)
